SRD5A1
Homo sapiens, CM4AI KOLF21J CRISPRi Gene Perturbation Atlas, Harmonizome

Up-regulated genes (266):
NAP1L3, NPC2, HEXD, CSF1R, F11R, LINGO2, FOXD1, ADGRF1, NYAP2, SLC6A12, KCNK3, PLA1A, GRIN1, PADI6, TCF23, VAX2, MTX3, GASK1B, H2AC6, AIPL1, ZFP64, CFAP47, FLVCR1, EXOC6, ACR,
MATCAP2, AGR3, IL1A, FCAR, SLC25A11, LY6G6D, A1CF, APLNR, RBM24, OR1R1, AGAP2, MEFV, H1-6, ABHD16B, OR52K1, DAPL1, PLSCR1, PCDHGB4, HCRTR1, NAB2, LRIF1, C1QTNF9B, IQCF3, MRPL43, HOPX,
SPATS1, ALOX15, TRIM72, LGI3, TEPSIN, SPATA31G1, DDHD1, ZNF425, NPFF, TRMT10B, CPHXL, MAEL, GZMK, ASB9, IFT27, VN1R2, NEK10, NICN1, ING2, SLC22A14, C1orf141, PEMT, ZNF418, PHACTR2, GSC,
TMEM38A, NR1I3, THBS2, CCNA1, HAS1, AGBL5, TCN1, KCND3, YIPF1, APOF, KCNU1, FCER2, LYSMD2, GBA3, KLRG1, PAX7, SNAPC1, LTB4R2, HMGCS2, SLC7A9, HEPACAM, TDRD10, PRSS54, NPIPA8, SMOC2,
ERMN, POFUT1, AQP8, GSC2, TMEM54, C1GALT1C1L, ITPA, LOC124900192, UNC93A, GALR3, B3GALT5, TMEM235, SMPD1, NOX3, MILR1, FAM9B, OSGEP, AMDHD1, CCDC198, TM6SF1, TYROBP, CGN, SERTM2, PEAK1, KCNA6,
TRIM33, GCNT4, FGF4, LRTM3, SULT1A2, S100G, ECH1, PTGER3, PRG2, PDCD1LG2, RNF113B, CBY2, RAB6A, ACY3, IL16, FGR, CHN2, TTC29, SCN4B, KCNK9, PLVAP, VPS37A, CCDC17, AMER2, ACP4,
PCDHB12, CTAGE15, CCDC43, JAML, ERICH5, CEP85L, OAZ3, SERINC4, ARL13A, TRIM63, IL19, GPAT2, MSC, TBX3, VPS33A, SPATA3, NOD2, KL, VPS37C, CD69, SLC36A3, NPM2, SRFBP1, SPINK13, OR5BS1,
VWC2L, KCNK13, REEP4, RAB12, TUBB8, GIMAP8, CCDC92, SNUPN, GLP2R, FBXO40, NCKAP1L, BCL2, FAM216A, ZC3H11D, GH2, XCR1, ACHE, COL5A3, TNS2, MYPN, APOC4, TXNDC8, ABCA10, SLC39A5, CAPN8,
TMDD1, CTSO, FATE1, FOXG1, EDN3, POLN, MAMSTR, SNAI2, PNMA5, CYP46A1, ETFBKMT, LRRC37A2, ZNF641, TYW1, RBP4, HMGCLL1, ENDOU, TREML1, DBH, ZG16, EMX2, PGBD1, PLA2G7, TMEM88, RRAD,
ATP1A4, SPINK6, GASK1A, MNX1, UCN2, SLCO1B3, AQP6, PPP1R14B, CPO, TNFRSF18, NR2F2, MROH5, SLX1B, TNFSF9, NOX1, POU2F3, ROBO4, PRSS21, TMEM256, GREM1, C17orf113, SAP25, UPK3B, PRB2, INTS1,
MX1, CHIT1, PXMP2, ZSCAN22, APLF, IFNGR1, SDS, TLR8, PPP1R2C, TRDMT1, TMEM106B, TBX5, SLC4A1, SYNPO2, ADAM20, KCNH2
